Organism: Mus musculus
Source: Enrichr library Gene Perturbations from GEO
Set type: genes differentially expressed after knockdown, knockout, mutation or overexpression of the named gene
Resource: http://www.ncbi.nlm.nih.gov/geo/

Up-regulated or higher (236):
1700001K23Rik, 1700006A11Rik, 1700013G24Rik, 1700020A23Rik, 2200002J24Rik, 4930465K10Rik, 5330439B14Rik, A630010A05Rik, A630012P03Rik, A930011G23Rik, Dcc, Acbd7, Acod1, Agr2, Akr1c19, Ankar, Ankrd1, Asb4, Atoh1, AY761184, BC023105, Birc7, Bpifa2, Bpifb3, Bpifb9b,
C1qtnf7, Calhm6, Cpb1, Catspere2, Ccdc187, Ccer1, Ccl2, Ccl3, Ccl8, Cd274, Cga, Chrna3, Chrnd, CK137956, Cldn7, Cpa6, Cryba1, Csta3, Ctf2, Cxcl10, Cxcl17, Cxcl9, Cxcr6, Cyp11a1, Ahrr,
Cyp3a13, Cytl1, Dct, Dcx, Dll3, Dmrtc1b, Drd2, Duxf4, Efcab10, Egfem1, Egr2, Elapor1, Epb41l4a, Epcam, Eqtn, F2rl1, F830001A07Rik, Fam170a, Fam43b, Fshb, Galr1, Gata3os, Gbp6, Gdf2, Gdf6,
Gh, Ghrhr, Gm10340, Gm10484, Gm11541, Gm5114, Gm5460, Gm5797, Gm6682, Gm8884, Gnrhr, Gpc2, Gucy2f, Gulo, H2-M11, H2-M5, H2-T22, Hamp, Hsd17b2, Htr3a, Ido1, Ifng, Igf2bp2, Igfbpl1, Iigp1b,
Il1b, Isl1, Islr2, Kcnb2, Kcnmb2, Kctd10, Klf17, Klk9, Klrb1a, Klrg1, Krt23, Krtap10-4, Krtap26-1, Lce1b, Lce3c, Lcn9, Lrcol1, Lvrn, Ebf3, Mela, Mepe, Mir151, Mir216b, Mos, Ms4a5,
Muc4, Mup5, Myo3b, Neurod4, Nhlh1, Noxa1, Nr2e1, Oacyl, Odf1, Olig3, Opn1sw, Or10d3, Or10d4b, Or11h23, Or11j4, Or14a257, Or1ab2, Or2ak5, Or2h2c, Or2z8, Or3a1c, Or4c35, Or4e2, Or4k40, Or4p21,
Or51g2, Or52e19, Or52h1, Or52l1, Or52w1, Or5ac22, Or5af2, Or5w13, Or7g17, Or7g18, Or7g34, Or8g26, Or9g4b, Or9i2, Otog, Otor, Pappa, Pappa2, Pde1c, Peg12, Pepf, Pjvk, Pkd2l1, Pla2g4d, Plekhg6,
Plekhh2, Pnma5, Pomc, Pou1f1, Ppnr, Prl, Prom2, Prss50, Ptprq, Rcvrn, Reg3g, Rnf138rt1, Saa3, Scd4, Sema6a, Septin12, Serpina1c, Serpinb5, Serpini2, Sfrp1, Sftpd, Six3os1, Slc10a4, Slc10a6, Slc17a2,
Slc17a6, Slc7a3, Smcp, Sncg, Snrpf, Sox11, Spaar, Spag11b, Spdye4a, Sstr2, Stc1, Stk32b, Sult1c1, Tbx19, Tmem139, Tmprss11f, Tmprss15, Tnp1, Tox3, Tprg1, Trim12a, Trim30d, Tshb, Tslp, Vgll3,
Vmn1r194, Vmn1r202, Vmn1r47, Wfdc2, Zar1l, Zbtb8b, Zdhhc25, Zfp42, Zfp600, Zfp607a, Zfp986

Down-regulated or lower (364):
Il5ra, Lce1g, Rnase2a, Alox15, Ubash3a, AU021092, Myf5, Or6c38, Tnn, Taar7e, Pkhd1l1, Btnl10, Aqp7, Spdl1, Ldb3, Gjd2, Dntt, Gm10754, Igkj1, Bpifb1, H2bc14, Drc7, Mmp1a, 3830403N18Rik, Abra,
Or4a72, Or5t17, Gna15, Apobec2, LOC435333, Slc43a1, Lmod3, Prlr, Plk1, Ube2l6, 4930470P17Rik, Akap19, Hyal6, Zscan5b, H3c10, Sec14l3, Tnni2, Bank1, Alpk3, Aspm, Taar9, Mir144, Dgat2, Ear10, Myl2,
Gm4297, Or6c217, Hemgn, Serpinb10, Kdm5d, Slc2a5, Tmem45a2, Ak7, H3c6, Xlr4c, Yipf7, Kera, Igkv9-120, Folr1, Aurka, Eddm13, Dtl, Nfe2, Cmtm7, Igkv4-68, Retnla, Slc38a5, Fech, Igkv4-59, Spic,
0610039K10Rik, Bfsp2, Tmod4, Mcpt8, Dsg1a, Ampd1, Lrg1, Epb42, Ear2, Mucl1, Apol11b, Spib, Prr33, Pgr15l, Pilrb2, Npy2r, Esco2, Ear1, Scn4a, Or4c31, Skint8, Or8b41, Igkc, Fcmr, Slc25a37,
Gtse1, Iglc3, Ucp1, Opalin, Cd79a, Mylpf, Atp6v0c, Btbd35f12, Clic6, Fsd2, Or4c122, Epor, Tcap, Prss34, Ifi209, Acsm3, Klhl31, Bpifa3, Dmbt1, Slc4a5, Ppp1r14a, Ttn, Ighv1-72, Ostn, Lipf,
Epx, Fancd2, Cd72, Orc1, Myh7, Trim10, Ppp1r27, Pycard, Ddx3y, 9830107B12RIK, Actn3, Pklr, Igkv4-55, Myom2, Mybpc2, Olfr242, Aqp1, H2ac4, Ckm, Hspb6, Mog, Mir101b, Igkv4-91, Lrp2bp, Cd70,
Eif4a3l1, Tecrl, Ermn, Hoxa5, Dnase1l3, Slc25a21, Cdkn3, Col6a5, Ccr3, H4c11, Arhgef39, Myoz1, Timd4, Kif11, Iqub, Prss42, Fcrl1, Matn1, Adipoq, Casq1, Cacng1, Wfdc6a, Adam26a, Cox8b, Ca12,
Clspn, Pou2af1, Igkv4-80, Zbtb11os1, Hsh2d, Fcna, Igll1, 4930503E14Rik, Lca5l, GMCL1L, Kcnj13, Sostdc1, Boll, Ces2g, Ppp1r3a, Irf4, Vmn1r6, Eif2s3y, Pck1, Kng1, Or1e34, Rhag, Gch1, Tdo2, Trdn,
Kcne2, Or52s1, Htr2c, Enpp2, Padi4, Klra17, Ca2, Acta1, Kel, Gm773, Igkv10-96, Pygm, Fcer2a, Ferd3l, Edaradd, E2f8, Rag2, Btbd35f2, Dleu2, Dpt, Klf1, Or8b46, Gvin-ps5, Ermap, Ska1,
Dmtf1l, H2bc6, Nrap, Xlr3b, Mir717, Cpox, Tmem51os1, H3c7, Ttr, Vmn2r75, Igkv5-43, Styxl2, Gata1, 3425401B19Rik, Igk-V28, Mela, Cd19, Asic5, Nrg4, Nusap1, Vpreb3, Ear12, Or52ab4, Ighg3, Gypc,
Lmod2, Or5p62, Inhca, Gypa, Hmmr, Tespa1, Myh4, Mag, C6, Spta1, Igkv1-135, Myh2, Tex11, 1700034E13Rik, Tnnc2, Mir124a-3, Igkv1-117, Ca9, Cacna1s, Gapt, Rhd, Dnajb7, Mylk2, Niban3, Fitm1,
Atp2a1, Rp1, Slc4a1, Cidec, Clca2, Vmn2r77, Tex101, Vmn1r26, Cdc6, Rrm2, Gvin-ps6, Myl1, Mir451a, Cd36, Xirp2, Or4f52, Or4k77, Isg20, Sntn, Or11g27, Pon1, Alox5, Hjv, E2f2, Igkv6-23,
Ppef1, Pgam2, Lrrc39, Mir208a, Cd177, Gmnc, Spmap1, Fignl1, Cyp2f2, Cd209f, Dhrs11, Ckmt2, Alas2, Npy, 2610318N02Rik, Uty, Mir1a-1, Gml2, Brca1, H2ac6, Tuba1b, Dlgap5, Asb15, Nxpe2, Igkv6-15,
Sp140l1, Abcb4, Asf1b, Chil3, Myot, Kcnn4, Ighv3-6, Neb, H2bc3, Plaat1, Rbm38, Fam78a, Il12a, Ear6, Cidea, Il2ra, Hmbs, H2-Ob, Cldn13, Serpinb1b, Eif1ad6, Olr1, Plk5, Asb12, Gpd1,
Kl, Tpm2, Mir142, Tmem278, Mypn, Fhdc1, Mzb1, Apol6, C730037M02Rik, Or4k36, Or5p68, Gpx1, Tmem182, Toporsl

Gene set: Igf1 KO mouse GSE65202 sample 1319
Study: GSE65202
